Organism: Homo sapiens
Source: Enrichr library Sciplex Drug Perturbation Signatures 2025
Set type: genes differentially expressed after treatment with a drug or compound
Resource: https://jaspar.elixir.no/

Up-regulated or higher (499):
DST, BCL2, NR2F2, CDV3, RPS2, SACK1B, DSCAM, CCDC14, FBL, TLK1, PPM1E, SPATA17, ARPC5, MRTFA, CABLES1, SPTSSB, JARID2, ARID4A, KMT2E, ZNFX1, OTUD4, PDAP1, SQLE, SERF2, SBF2,
AKAP9, TSLIG1, CLEC16A, MAP4, UBTD2, ITGB5, EPCAM, SCMH1, RAB31, SACK1H, HERC1, DAAM1, RPS18, TBC1D22A, XPO7, RBM8A, EML4, TMEM178B, BRAF, LMNB1, POU2F1, ETNK1, PTPRE, SHTN1, EFL1,
CAMK2G, VMP1, HSPA1A, CCT8, ACTR3, PDE8A, FOCAD, CNOT10, TPD52L1, RNF150, SCFD1, TET2, SSRP1, WASHC4, RSBN1L, LARGE1, POLR1D, MAP7, CD59, YY1, WDR43, PCM1, ROCK1, PAPOLA, TIMP2,
RAB7A, KPNA2, SMYD3, HELZ, MAFB, PIP4K2A, RXRA, TMBIM6, RERG, PTBP3, MYBL1, MADD, SRP14, AFG1L, KDM5B, GAPVD1, AGAP3, SPPL3, ADAMTS19, MCM7, EPHA6, PABPC1, COMMD10, PTMA, TSTD1,
EZH2, SPOPL, HIF1A, PPP6R3, RDH11, STC1, SF3B5, RAD51C, CCDC6, CHLSN, CANX, DHDDS, ARID1A, ALDH6A1, CPNE3, CLTB, DNAJC2, TPX2, WWC1, MELK, YBX3, NPM1, ZNF251, ZNF609, PRR11,
MEIS1, EXOC6, GPC6, CBX3, SRRM2, RACGAP1, PTPRF, GRID1, DOP1B, LRPPRC, CCT4, ADAMTS17, ALCAM, BRI3BP, MKI67, TMEM120B, SEC24D, RSRC1, BRCA2, TPI1, MNAT1, LUC7L3, SESTD1, TANC1, DNAH14,
ASAP1, SEL1L, RPS8, CELF1, NRIP1, ESRP1, METTL8, SART3, GSK3B, SCAF11, PCDH9, PTPRK, EIF3H, SEPTIN9, TRIO, PRRC2C, CXXC5, SHANK2, RDX, BRD2, ATXN1, CAP1, E2F3, XRCC5, TACC1,
LYRM2, SYCP2, DDX24, VAV2, WDR20, COBLL1, CDC42BPB, CRABP2, SPIDR, GSE1, MSI2, KRIT1, LOC112694756, NDUFB9, KDM4C, FBXO9, ATP9A, TUBA1C, NOL10, KNL1, ZNF292, JPT1, SSBP3, CLTC, SERINC5,
RPLP0, BTBD7, SPECC1, IWS1, GREB1, TUBB, SMARCC1, BRD9, FIS1, RSL1D1, TFDP2, CMSS1, RPL11, NRAS, EEF2, SEMA3C, TPT1, ID3, AMOTL2, CHD7, APBB2, GATA3, SPTBN1, GFOD2, IGF1R,
PERP, VAC14, NUCKS1, NRF1, TCF7L2, SERPINA2, PRR14L, THSD4, CALCOCO2, KAT6A, ILF3, RB1, RHOBTB3, NOL9, DGKH, PRDX4, KANSL1L, UBR3, RAD51B, CCDC88C, PSME4, BCL7C, ATOX1, NIBAN2, RBM25,
ABTB2, RPL7A, HNRNPA1, POTEF, SHISA9, PUM1, COL12A1, ARID4B, HDLBP, ASPM, KLHL36, SFSWAP, ADIPOR2, GOLM2, VPS13D, PREX1, SCCPDH, LDLRAD4, ARSD, IQGAP1, ARF1, TTC3, UBTF, PSMA7, PCNX2,
PLK2, ZFP36L2, CPT1A, SMG6, EEF2K, MANBA, RPL3, TAC4, ROCK2, KDELR1, RABGAP1L, MTHFD1, ATP5F1B, RABL6, RPS27A, CRTC1, DLGAP5, SEPTIN7, ARHGAP26, ISG20L2, ARIH1, FAF1, GAPDH, RPP38, CKAP5,
HNRNPD, GNB1, CLDN4, MTPN, NAA25, PTGES3, ANKRD28, CTNNB1, HDGF, DSPP, ADCY8, CCND1, BICD2, SETD2, TAF2, PSPC1, L2HGDH, UBR5, SET, RBPMS, MLEC, CALM1, PUM3, PIK3R4, CEBPZOS,
RALGAPB, UNC13B, CBX5, INPP4B, GNGT1, TASOR2, ARL6IP1, BABAM2, DDB1, GOLGA4, TOP1, LAMC1, ABHD17B, MGME1, ACTG1, ERI3, MED13L, MLPH, GRB2, GMDS, SMARCC2, PKN2, RPS3, PEBP1, OLA1,
POLR1A, HMMR, ABL1, AURKA, SLCO3A1, PPP1R12B, HSPA5, MPHOSPH9, ACBD3, HNRNPK, KPNA4, ARID1B, TMEM164, RBBP6, CDK5RAP2, NIPBL, SAPCD2, PPM1D, LCOR, TBC1D31, RHPN2, ZNF217, TOP2A, MAP4K5, PAN3,
LPP, SPRED2, MARK2, TBC1D30, CRACD, GCN1, NEK4, PSMB5, MEF2A, TLN1, ATXN7, SEPTIN11, MAP3K21, NSMCE1, PSMB4, ARMC8, NRP1, DCAF4, PHACTR4, CCDC18, EPC2, SGCG, MRPL13, PSMC5, SRFBP1,
SULF2, GINM1, SDC1, ANKLE2, ANKRD50, ASCC2, COX6C, DYNLL2, SMAD3, HIP1, ICE1, RAB3GAP1, PDCD6IP, CHCHD2, JMJD1C, KANSL1, MBD5, ZRANB3, RERE, KDM1A, WDR44, WDR59, HEATR6, STK4, BMP7,
BAZ1B, KLC1, SF3B2, DICER1, TMPRSS4, ABI2, NSMCE2, MYO10, FBXW11, CALU, RANBP17, WWP2, SDK1, LDOC1, NCOA3, SEMA3B, FLNA, ANAPC5, RTF2, UTRN, GTF2I, RPL13A, MED13, ZNF106, ZNF440,
TPR, PRKAR1B, MCM4, VANGL1, MARVELD2, AUP1, BLTP2, SUSD4, ITFG1, SERBP1, RPS15, ZNF721, TANC2, PAPSS2, MTOR, DNMBP, MAST4, DENND5A, HECTD1, ANKRD11, ATXN2, HSPB1, HSP90AA1, PRKAR2A, MTDH,
CNNM2, SUMO2, HMGN1, SYNE2, CDC37, ESR1, AEBP2, PUS7, IMMP2L, XKR6, KIAA0232, MRPS25, RPL32, DDX42, SMG1, PACS1, SPC24, PGPEP1, THRAP3, ERBB4, PRMT1, ADNP, HECW2, CHD9

Down-regulated or lower (496):
IRF2BPL, MYO5C, PPP2R5C, NT5C3A, FANCI, UBR2, MPP2, AHCTF1, S100A11, ZNF367, ZFHX3, WWOX, FUT8, TFF1, RTRAF, PHLPP1, AVL9, AHCYL2, HDGFL3, ATL3, TGOLN2, TLE1, PEX13, SFMBT1, TMTC2,
ARRB1, NAA50, STAT1, SNX8, RHEB, SPINT1, MAML2, SHARPIN, TRPM7, WDR47, YAP1, NBR1, RFX7, BTBD9, P4HB, PLCB1, LRIG2, RNASE1, CNKSR3, SPPL2A, SLC24A3, TTC39C, IGFBP4, ARHGEF28, IQCE,
RPS11, SLC35H1, ZHX3, FNBP4, RRM2B, ELAPOR1, KLHL24, LRP1B, AKIRIN1, TAF15, NRCAM, FANCM, ETF1, MACROD2, TBL1XR1, VPS41, SLC38A1, FLNB, MECP2, PCDHB16, SND1, RAPGEF1, RPUSD1, HNRNPF, CELSR1,
FNBP1, UBE2B, FBXW4, BUB1B, APLP2, PPDPF, AK7, PCSK1N, IFI27, FBXL18, SRPK2, PDSS2, PPP1R7, NOL11, EEA1, LMNA, TRERF1, ZER1, CTSD, NAALADL2, PI4KA, FOXP1, LCMT1, SLC1A5, UBAP2,
EIF2AK2, GPSM2, NPC2, DNAJC15, EVL, NAV1, RB1CC1, TRAPPC12, TXNRD1, EFR3A, CD81, RPL7, SUCO, CCDC170, BRIP1, MBOAT7, AKAP13, RNF114, SCUBE2, MAN2A1, TXNIP, ZDHHC12, HSP90AB1, TCF25, WDFY2,
BBX, SLC38A2, STK38, PPP1R13L, RETREG1, COX6A1, RPL15, SECISBP2L, BRCA1, RNF115, CADM1, ATF6, LRBA, SIPA1L1, FBXL20, MPZL1, ATRX, UBE2E2, DLG1, THOC2, USP37, SLC2A1, SMURF1, DDX5, KRT8,
ADGRG6, TSPAN14, NPNT, BCAS3, TPM4, ACSL3, CDK4, ITGB1, ESPN, TGFB2, ZFR, TUBD1, NUCB1, RIPOR3, PTTG1IP, RNGTT, ATAD2, PDZRN3, NT5C2, EPB41, BRD10, TRIR, PKP4, WDR45, TAOK1,
STARD13, PEDS1, MTMR12, CUTA, USP34, RPS29, MARCHF6, SLC35E1, TOM1L2, NCAM2, ATP5F1E, SRGAP1, MTMR14, CSPP1, LAMP1, RPS19, MAML3, PTPRG, MBTPS1, PIGT, MYL12A, DNAJB14, PPM1B, CTNNA1, HAT1,
AFF1, STXBP5, RAB10, MINDY3, ARFGEF1, GLYR1, LGALS3, ZBTB4, AIG1, ANK3, UBC, RANBP9, UBE2M, EDRF1, KDM2B, PSMB7, TRA2A, DARS1, PPA2, RBM23, DYNC2I2, RPS17, CCNI, RGS3, CEP350,
RPL27A, RACK1, SLC19A2, RAP1A, PPP1R21, LRSAM1, BSG, CAMSAP2, RPS21, IBTK, ARHGDIA, PAWR, SNX29, RBM6, POLR2A, MDGA2, PDLIM5, SMCHD1, PRKG1, ITGAV, UBR1, AGR2, RMND1, SURF4, EPS15L1,
SYT12, KIF1B, MKLN1, EZR, UBXN7, RPL37A, SCARB2, SOS1, SLC2A10, ASH1L, ZDHHC7, CRY1, DDX46, DPM2, NSD2, APOD, PTPRA, IGFBP5, PDXDC1, OCIAD1, DSG2, LY6E, H2AC6, CDK17, GFRA1,
PEAK1, NFAT5, RMND5A, DLG5, DNAJC1, EMC3, SFTPA2, FBXO33, UVRAG, WEE1, PLEKHA6, CHD6, CDC42BPA, P4HA1, NHERF1, VPS13B, ELOVL2, TMEM245, XRCC6, TUBA1B, SNW1, EXOC4, FAM168A, NOP58, MUC1,
CHD8, IFI6, RBPJ, ZFP64, DNASE2, R3HDM2, KCMF1, CST3, LETM1, KMT2C, SLC6A4, STARD10, WAPL, MYO1E, RPS16, BMPR2, RNF168, PDXK, ENOSF1, CTNNA3, COX5A, GTF2IRD1, ELOB, GTF3A, AOPEP,
DCDC2, ATP2A3, KSR2, OCLN, PITPNC1, PPM1G, RPS27, PSMD5, GOLPH3, EXT1, OSBPL9, OSBPL1A, TAPBP, RPS6KB1, ITPRID2, NPDC1, PIK3C2B, WWP1, PHC3, CAMKMT, CSDE1, PCCA, RAP1B, NCOR2, COX7A2,
KIAA1217, FASN, APPBP2, SLC25A2, RPS9, DOC2A, NOVA1, TIAL1, MGRN1, VAV3, MYO5A, BRK1, WDHD1, PMEPA1, DTNA, SKA2, YWHAB, PPIL2, PCDH7, FXYD3, EIF3B, UNK, LGALS3BP, PFKFB3, GRHL2,
TP53INP1, TJP2, NOTCH2, PDIA3, MYOF, CLINT1, HSDL2, PDCD4, SSR4, CEMIP2, SCD, GIGYF2, PSD3, FDPS, H2BC5, FHIT, SYT1, PIK3CB, GNA14, WWTR1, FBXL4, MCM9, TAF7, PBLD, FARP2,
BCAS1, NAA35, ARFGEF2, SPATS2, WSB1, MREG, RC3H2, RNASE3, FAU, CLU, TOGARAM1, FRYL, KYNU, SNX1, BBLN, ABCC5, CFAP97D1, MYO6, MYH9, CLSTN2, ST8SIA6, PRKCA, DIS3L, HEATR5A, PPP4R1,
ELF2, DDX17, ZFAND3, BAZ2B, TBC1D9, DPYD, RAB6A, EPB41L5, ECHDC2, MYO1B, ZKSCAN1, PGRMC2, SLC25A25, ACLY, SETD5, LLGL2, CCSER1, FANCC, NRG3, FBP1, LITAF, SQSTM1, AAK1, SCAMP2, RASSF8,
SUPT3H, RALGPS1, CD63, XPO1, NCKAP5, ADAR, JUP, FAM20B, SEPTIN6, KDM3A, RSF1, RPL8, OSBPL10, SF3B3, TSPAN31, PARP14, RPL30, NUMB, HNRNPC, PES1, PPP1R12A, CCDC47, YWHAZ, VCL, PCGF6,
RUFY1, RPL28, ULK2, PTK2, NEDD4, ANAPC16, GPBP1, ATXN7L1, UBE4B, CSRP1, SIL1, TIMP1, RTN4, NUBP2, CALR, SPAG9, CTNND2, XBP1, MROH1, CFDP1, TNRC18

Gene list: MCF7 MARAVIROC 1ΜM 24H
